# BRD-K42918627_GSK-2126458_HS578T_3_h_0.04_um

Organism: Homo sapiens
Source: Harmonizome dataset LINCS L1000 CMAP Signatures of Differentially Expressed Genes for Small Molecules
Set type: small molecule perturbation
Association: gene-small molecule associations by differential expression of gene following small molecule perturbation
Measurement: gene expression by L1000 assay

Increased expression (53):
- 1060P11.3
- ABCA1 (ATP binding cassette subfamily A member 1)
- AHNAK2 (AHNAK nucleoprotein 2)
- BEX3 (brain expressed X-linked 3)
- BLNK (B cell linker)
- C14orf132 (chromosome 14 open reading frame 132)
- CA12 (carbonic anhydrase 12)
- CAST (calpastatin)
- CDC25B (cell division cycle 25B)
- CLEC2B (C-type lectin domain family 2 member B)
- CPE (carboxypeptidase E)
- DEFB1 (defensin beta 1)
- EFEMP1 (EGF-like fibulin extracellular matrix protein 1)
- EGR1 (early growth response 1)
- FCGBP (Fc gamma binding protein)
- FGG (fibrinogen gamma chain)
- GBP2 (guanylate binding protein 2)
- GRAMD2B (GRAM domain containing 2B)
- ID2 (inhibitor of DNA binding 2)
- IGKC (immunoglobulin kappa constant)
- KCNMA1 (potassium calcium-activated channel subfamily M alpha 1)
- KLHL21 (kelch like family member 21)
- KRT15 (keratin 15)
- MAF (MAF bZIP transcription factor)
- MATN2 (matrilin 2)
- MGP (matrix Gla protein)
- NAV2 (neuron navigator 2)
- NUPR1 (nuclear protein 1, transcriptional regulator)
- OBSL1 (obscurin like cytoskeletal adaptor 1)
- OXTR (oxytocin receptor)
- PAPSS2 (3'-phosphoadenosine 5'-phosphosulfate synthase 2)
- PBX1 (PBX homeobox 1)
- PDGFRA (platelet derived growth factor receptor alpha)
- PEG3 (paternally expressed 3)
- PLAGL1 (PLAG1 like zinc finger 1)
- PTN (pleiotrophin)
- PTPN13 (protein tyrosine phosphatase non-receptor type 13)
- RPS6KA2 (ribosomal protein S6 kinase A2)
- SELENOP (selenoprotein P)
- SIRT3 (sirtuin 3)
- SMAD3 (SMAD family member 3)
- SOD2 (superoxide dismutase 2)
- SOX4 (SRY-box transcription factor 4)
- SPINK1 (serine peptidase inhibitor Kazal type 1)
- TFPI (tissue factor pathway inhibitor)
- TMEM45A (transmembrane protein 45A)
- TMT1A (thiol methyltransferase 1A)
- TTC3 (tetratricopeptide repeat domain 3)
- VEGFA (vascular endothelial growth factor A)
- VTCN1 (V-set domain containing T cell activation inhibitor 1)
- YBX3 (Y-box binding protein 3)
- YPEL5 (yippee like 5)
- ZC3HAV1 (zinc finger CCCH-type containing, antiviral 1)

Decreased expression (55):
PLAC8, CCL2, RRP15, CD200, JMJD6, DACH1, ALDH1A1, MAT2A, HMGCS1, ANGPT1, FOLR1, SERINC5, CSTA, NRG1, HSPA1A, MFHAS1, CCND2, ST6GALNAC2, SLC27A2, ABCA8, LRRC59, HSPA2, CDC25A, PTGDS, TDO2,
HBB, TIMM17A, CCND1, LEF1, SPINK2, RRS1, STMN2, PON3, CSRP1, PMP22, TBC1D9, NOP16, CD36, PNP, SLC30A1, DDIT4, MICAL2, EDNRB, BCHE, PRAME, PHLDA2, DUSP14, SRSF6, HPGD, CYP2A6,
SNAP25, CXCL5, CASP10, ALDH1A2, MYRF
